Organism: Homo sapiens
Source: Harmonizome dataset LINCS L1000 CMAP Signatures of Differentially Expressed Genes for Small Molecules
Set type: small molecule perturbation
Association: gene-small molecule associations by differential expression of gene following small molecule perturbation
Measurement: gene expression by L1000 assay

Increased expression (43):
1060P11.3, ABCA1, ACTR2, ANXA1, AQP3, ASPN, ASS1, AZU1, BBOX1, CAST, CD36, CD81, CDC42, COL11A1, COL5A2, CPT1A, ECHDC2, ELANE, FOLR1, GPX4, H1-2, H2BC12, H2BC12L, H2BC5, HLA-DRA,
IFI6, IFIT1, INPP4B, ISG15, LGALS3, MAFB, MME, MYOF, NQO2, PCDH7, PRKAG2, PTGER3, SHC1, SLC5A3, SLC75A1, STAT1, TRIM2, YTHDF1

Decreased expression (32):
AKR1B10, AREG, BEX4, BZW2, C2CD5, CADM1, CD34, CKS2, DLK1, DPYSL3, EFS, EIF5, FGG, GATM, HBB, HMGCS1, IGFBP6, IL6ST, LAMB1, MBNL2, MYO1D, PDGFRA, PLAGL1, PRR7, RELN,
RHOB, RNF128, RPS4Y1, SERPINE2, TAGLN2, TM4SF1, VSIG4

Set: BRD-U07805514_saracatinib_HA1E_24_h_1.11_um
